PSG5
Homo sapiens, Harmonizome dataset LINCS L1000 CMAP CRISPR Knockout Consensus Signatures

pregnancy specific beta-1-glycoprotein 5. The human pregnancy-specific glycoproteins (PSGs) are a group of molecules that are mainly produced by the placental syncytiotrophoblasts during pregnancy. PSGs comprise a subgroup of the carcinoembryonic antigen (CEA) family, which belongs to the immunoglobulin superfamily. For additional general information about the PSG gene family, see PSG1 (MIM 176390).[supplied by OMIM, Oct 2009] (NCBI Entrez Gene Database, 5673)

Link: https://ncbi.nlm.nih.gov/gene/5673
Set type: gene perturbation
Association: gene-gene associations by differential expression of gene A following perturbation of gene B
Measurement: gene expression by L1000 assay

Increased expression (250):
RPS4Y1, KDM5D, EIF1AY, WDR7, SRC, ADAMDEC1, DDX3Y, HS2ST1, THBS1, SNCA, TSPAN4, TMEM158, SLC16A1, NDN, FCGBP, FST, COG7, CSRP3, DLK1, USP9Y, LOX, SLC6A8, EIF5A, PPP3CB, ZNF91,
MDFIC, TRIB2, EMX2, ENO2, GALNT1, FGL2, AP1S2, LSM2, LOXL1, H1-2, CD48, FCN1, PRKACB, IFITM3, PRKAR2B, VCAM1, LRRC8D, MCTP1, CLCA1, IQGAP2, AK4, MMP12, RPS5, CA2, TMEM14B,
SLC47A1, SAMSN1, ACTN1, KLRB1, LAPTM4B, MEIS2, TMEM14A, CCR5, DHRS9, GPR88, CHKB, SELENOP, DENND2B, REG1A, PDZRN3, ACP3, ANPEP, UGT2B17, SST, AKR1C3, CHGA, ACTA1, HBD, CD2, CHAC1,
IFITM2, EVI2A, KLHDC3, SEC23A, SREBF1, FCER1A, VNN1, IL7, SLC25A11, ALDH3A2, TCEAL9, TMEM47, TYR, GSAP, HPGD, S100A9, NREP, AGPAT1, CRYL1, TIPRL, GPR65, CPVL, CSF2RB, CASP1, SAR1B,
HNMT, MARCKS, PRUNE2, HSD11B2, CITED2, IL2RB, TMEM126B, NCAM1, PLBD1, KCNJ2, STAU2, CCR2, PBX1, RRS1, MYH2, LYPLA1, GADD45G, CLGN, GZMA, HSPB6, PEG3, SMAD4, BNC2, LCP2, C1orf115,
PLCB1, FPGS, LPAR6, EXTL2, OSTM1, TNFSF10, CA14, GCHFR, PUF60, PRDX4, TMEM168, GMDS, EEF1E1, CD84, PTGER2, DPYD, TFEC, CEACAM1, PEX2, GJA1, CLEC2B, SERPINF1, MMP11, SOSTDC1, FCGR2B,
CCNA2, SNX10, LDB3, IL10RA, RAB38, PLP1, MCOLN1, PBLD, SORT1, CLEC10A, MAP2K6, RNF144A, RCAN2, PKM, STMN2, NDUFAB1, TTTY15, POLE2, AMPD1, MYL1, CD36, ARFGAP3, RNF167, MAD2L1, APOBEC3G,
SPART, H2AC25, CSTA, DEK, CLEC7A, TNFAIP8, MYOT, MRPS16, HPGDS, PLD3, KDELR2, HLTF, CD59, ADCY2, MRPL19, COL3A1, ACADM, LGALS2, RFK, COPS4, TXNL1, CCL8, SELENOF, MUC16, DMXL1,
ACSL4, P4HA1, ZG16, MB, MGAT2, GPX1, HOXB2, IGSF6, DCT, UQCRFS1, CA11, TYRP1, BCL2A1, RORA, GBE1, EREG, GABRP, CD200, TNNC2, MAPK6, MAN1C1, RSBN1, ALG6, MS4A6A, ORC4,
DMD, SELENOT, EAF2, CRYM, NSL1, CYP11A1, SNAI2, SERPINE2, COMMD8, HDAC9, LTBP1, CKAP4, CCL5, RPA3, ADSL, LRP12, APEX1, LAIR2, LSP1, ZEB2, SDHAF3, PTGER4, SERPINB8, TMX1, CLEC4A

Decreased expression (248):
XIC, SMC1A, GPRC5A, GNAS, HSPA1A, SPRED2, SORL1, MGP, IFI27, DKK1, HSPB8, KCNJ16, SFTPB, HOPX, S100A10, APOD, AREG, DHRS2, LIMCH1, MGLL, NFATC3, ADIRF, CEACAM6, MAP7, HMGCS1,
ARHGDIB, KRT18, RFTN1, ADGRF5, SCGB2A2, RET, METRN, SFTPA2, MX1, UBA1, PLAAT3, AGR2, TNFRSF10B, NKX2-1, NOTCH2NLA, PAPSS2, GOLGA8H, ZDHHC11, SLC1A1, S100A11, HOXC6, ECM1, TIMP1, THBS4, MTUS1,
EPCAM, PCDH9, MET, AUTS2, MYH11, DOCK9, MBOAT7, ARHGAP29, CXCL8, CRYBG1, PBX3, SMARCC2, TRIO, NKX2-2, PLXND1, TENT5A, TGM2, KRT7, ISG15, ABLIM1, JAK1, SFTPD, RABEP2, SFTPC, FIS1,
NUDT9, TAP1, JMJD6, OFD1, FGFR1, RHOB, LAMP3, TSPAN13, FBP1, CYB5R2, TACC2, AFF1, VAMP8, MSLN, DYNLL1, FLRT3, CLIC3, KDM6A, BMP7, MKNK2, GAREM1, ABCA3, CES1, CRISPLD2, GSTP1,
PKD1P1, GAB2, PLLP, ABAT, OAS3, HMOX1, XPO7, RAPGEF5, C4BPA, TFPI2, CLDN5, KPNB1, TNFAIP3, IER5, EZR, BMP2, TAOK3, C1orf56, NDNF, TACSTD2, IGF1R, LRRFIP1, CYP4B1, MSN, RASA4,
SEC14L1, ZBTB20, SETD5, SEPTIN8, HECA, TTC39A, FAM107A, SPINK1, LIPG, BGN, SERPINA1, RAB25, THBS2, EIF1AX, IGFBP6, LONP2, TNS1, NDE1, PELI1, COL4A3, CTSE, CSRP1, PHIP, PNN, RNF4,
SH3YL1, NTRK2, DAAM1, STS, ISCU, TCTA, ANO1, ZYX, MAP4K4, FOXJ3, KIAA0040, HSPA5, RBM34, LAMC2, TRAPPC2, RHBDF1, RASSF2, ERVMER34-1, SPAG9, TMEM243, ZBTB18, JADE3, SCD5, FA2H, HOXC10,
IL6, C9orf78, IFI30, ST3GAL5, TMEM255A, BLNK, RBMS1, TNFAIP6, SYT17, TXN, C3, TIMM17B, RAP1GAP2, RBM5, SLC7A6, SPRY4, NNMT, SEMA5A, ALCAM, IGF2BP2, VEGFD, AMACR, NOLC1, NOL3, PWWP3A,
AQP3, COBL, SPR, KCNJ15, GATAD2A, DSTN, VAMP1, PARP6, DDX3X, PTCH1, THBD, BCAS1, PPARG, FN1, EDN3, EMP2, MCL1, G0S2, NPIPA1, CACNA1D, INSR, AHNAK, LPCAT1, MALL, NEAT1,
SERPINA5, SWAP70, STAT6, PALLD, TSPO, MXRA7, RUFY3, MID1, POSTN, BAG3, NEMP1, FCN3, ADAM8, IMPDH1, LMO3, PUDP, CRIP1, ZC3HAV1, MTF2, TMBIM6, IFI16, GALNT6, ARHGEF7
